# TMEM117

Organism: Homo sapiens
Source: Harmonizome dataset LINCS L1000 CMAP CRISPR Knockout Consensus Signatures
Set type: gene perturbation
Association: gene-gene associations by differential expression of gene A following perturbation of gene B
Measurement: gene expression by L1000 assay

transmembrane protein 117 (NCBI Entrez Gene Database, 84216)

Increased expression (250):
GNAS, DEFB1, MBD1, PRPF4, CD40, MAB21L2, SLC39A8, PDCD4, SNCA, TCIM, MT1F, MGLL, EPHB2, TFF1, DEFA5, REG1B, TIMM22, TFF3, ACAT2, MT1E, MEIS1, DEFA6, MECOM, ZNF652, FOXF1,
LGALS1, REG3A, RELN, HSD11B2, ANO10, MAP2K6, SRGN, REG1A, EMX2, ATP2B1, UCP2, GRB7, RASSF2, CASP2, PPP3CA, CLU, TYRP1, SLC12A2, CHN2, GSTM3, PLAT, CARMIL1, PCCA, NUTF2, FABP1,
MT1H, PAPSS2, SPINK4, PDZK1, TACC1, MUC2, GPR183, TXN, PLEK, INPP5A, OLFM1, ALCAM, ADAM19, MCAM, EFCAB11, SLC7A11, DACH1, TOB1, C1orf115, CXCL14, DAXX, NES, ECI2, FAM171A1, NEBL,
MMRN1, CRIP1, CXCL8, CD36, MCF2L, GCA, DEGS1, SLC25A37, PBX1, GMDS, ADAMDEC1, NAT1, MAMLD1, THBD, MT1M, GINS2, SHCBP1, DEK, TUBB2A, CREB3L1, LCP1, CTSC, LPXN, MAL, PDE4B,
ARL3, CNR1, QDPR, GOLM1, BANK1, PRKD3, SCGB2A1, SSR3, MUC16, PPP1R16B, ALDH6A1, KYNU, COMMD8, HNRNPL, PCGF2, MT1HL1, MT1G, STT3A, TDP1, IL1R1, CRYBG3, F3, ATP5F1E, IFT52, TRPS1,
PIPOX, PCK1, THBS1, SERPINB6, UBE2E1, SDC2, PIP4K2A, YWHAB, NOTCH2NLA, NR3C2, DCPS, STK17A, PCYOX1L, DHTKD1, CNN3, CXCL12, CHRNA3, DNASE1L3, ASRGL1, ST3GAL6, CD63, BCL11A, DUSP22, TMEM231, PDE2A,
MTCL2, ALDOB, ZBTB38, SELENOP, ARAP3, THAP11, P2RY14, TCEAL9, MT1X, LRBA, ITGB3, HMGN1, RUBCNL, CSE1L, SYBU, SCGB2A2, CPS1, KLF6, F2R, HBB, ILK, MS4A1, CPNE1, LANCL1, FAM114A1,
KIF3B, ACKR3, DAP, DDX3Y, LYRM1, STXBP6, HEY1, INSM1, MYRIP, ZDHHC14, CNTN1, PLK1, TMPRSS4, UBE2NL, HERPUD1, NT5DC2, GSTO1, SLC12A1, PDE1A, GLCE, PGAP3, BDH2, AGPAT5, PPIB, CXADR,
OGFOD1, CXCL6, DST, MYCL, OAT, TMA7, SSX2IP, OGG1, AKT3, PPP2R3C, MSMO1, TRAF5, ARHGEF40, HMGB2, AKR7A2, PHYH, TUBA1A, ACAT1, PDLIM4, RCAN1, CDKAL1, PRPS2, DOCK4, ESRRG, TUBB2B,
TBC1D9, MLF1, UBR7, CTNNB1, MPC1, ARHGAP29, NUDT21, TMEM14B, APOC2, ZDHHC6, CXCL1, H1-0, NFIB, POGLUT2, TBC1D16, CAB39, PRR11, USP24, IL33R, PRDX2, LAMP5, TEAD1, SLC44A4, CCNE2, ASAP2

Decreased expression (249):
DNAJA3, S100A8, LTF, PLBD1, CASP10, SLPI, LGALS3BP, S100A9, PGGHG, SFRP4, DAPK1, CEACAM6, KRT14, AEBP1, PPL, AKR1C2, KRT17, STC2, S100P, MMP7, AKR1C1, CFB, CAV1, PLAAT4, CXCL10,
TAGLN, CX3CR1, TAX1BP3, GBP1, NRN1, SCPEP1, SFTPB, TPSAB1, FRZB, CLEC2B, MZB1, AKAP1, CXCL11, SIRT3, C1S, ITGB4, C1R, CDH3, GAPDH, RNF128, TYMP, SNX7, CHI3L1, SERPING1, NEFH,
IFIT1, EFNA1, ITPR3, KLF5, LTBP2, DEPP1, TAPBPL, HK2, FXYD5, TSPAN8, BEX1, AZGP1, TIMP3, C1QB, HSPA6, ABCC3, PKD1P1, IGFBP6, CLCA2, S100A12, DPYSL2, SULT1C2, HTRA1, LY6E, YBX3,
KRT16, H2AC6, MALL, HOPX, CXCL13, OPN3, EPHA3, CTSE, GJA1, IL32, KAZN, TNFAIP2, HSPH1, NELL2, LPAR6, DNTT, DCN, TIMM9, TUBA4A, LCN2, CEL, ADM, CP, PNMA2, PILRB,
RSAD2, KRAS, NEAT1, THBS2, SMC1A, H2BC5, SCUBE2, C1QA, BGN, GLDC, CDC20, A2M, POU2AF1, C3, TMEM135, CAPN3, TFF2, COL6A2, CHI3L2, IPO7, RXRA, MYBPC1, LEF1, LGALS2, STAT1,
TRAF3IP2, MIA, PUF60, COMP, PPP2R5E, TRIM22, IPO13, LMO3, PI3, ISLR, ID4, GLS, MGRN1, PDZK1IP1, IRF1, PGAM1, NPIPA1, SLC6A8, KRT15, PAK1, SPRR1B, ZC3H12A, SAMD9, LST1, CALCB,
CD14, HMOX2, MYO7A, PTK2B, SMAD7, SCO2, MAFB, FGL2, IFIH1, JUP, NID2, PLXNB2, GPRC5A, SERPINB5, NKX2-1, CCNL2, MBOAT7, DEFA4, CA3, LGR5, FN1, ABCA8, ID3, VCAM1, MRPS16,
PARP12, NMB, GPI, MEST, CTSZ, WARS1, BCL11B, PON3, IFI44L, IL13RA2, KLK5, NUCB1, PKP1, CCN3, PBXIP1, AKR1B10, TMEM45A, TMEM70, IGLL1, F5, SLC2A5, CEBPB, ITGAM, PMP22, RFNG,
ATP11B, LYPD3, ISG15, GLG1, MAN2C1, USP18, BHLHE41, RIPK4, RCBTB2, CKM, TENT5A, SEMA3C, ETHE1, XIC, MED13, TRIP6, JAM3, LAPTM4B, ALOX5, CLIC3, ACTA1, FBLN5, ABCC10, TMED5, DCLK1,
CITED2, GAREM1, MICU2, TACSTD2, VPREB1, SUN1, H2BC12, NR0B1, HPGD, STK38, CHST2, OGN, APOL1, BTN3A3, LY96, AQP1, GADD45A, GRP, CTNND1, DENND1B, MAGED1, SULF1, ENG, SFTPA2

Link: https://ncbi.nlm.nih.gov/gene/84216
